Facilitates Quantitative H2O2-Treated Imr90 GSE134088 1
Homo sapiens, Enrichr library RNAseq Automatic GEO Signatures Human

Study: GSE134088
Set type: genes differentially expressed between conditions of a GEO RNA-seq study

Up-regulated or higher (250):
ABC7-42404400C24.1, ABCA2, ABCC10, ABCC3, ABTB2, ADAM19, ADAM23, ADAMTS1, ADAMTS2, ADRA2C, ALS2CL, AMZ1, ANGPT1, ANGPTL4, ANKRD1, ANKRD30BL, ANO10, APLP1, ARSA, ATOSB, ATP2B4, ATP6AP1, ATP6V0A1, B3GAT3, BDNF,
BMPER, BTG2, C1orf226, C7, CACNA2D1, CASS4, CCDC80, CCDC9B, CCND1, CD151, CDC50A, CDKN1A, CENPT, CERCAM, CHPF, CHPF2, CHST7, CILP2, CKAP4, CLDN1, CLPTM1, COL4A1, COPZ2, CPA4, CRIM1,
CRLF1, CYB5R1, CYFIP2, DCBLD2, DGKA, DISP2, DNAH1, DNASE1L1, DSP, DYNLT4, EDIL3, EDN1, ELFN1, ELN, EMC7, ENC1, ENG, EPS8L2, EXTL1, FAS, FDXR, FGF2, FLNC, FN1, FSTL3,
GABBR2, GALNT10, GALNT5, GBA1, GDF15, GDF6, GLIPR1, GPC1, GPR108, GRN, H2AC19, H2AC6, H2BC12, H2BC21, H2BC4, H4C8, HAPLN3, HM13, HMCN1, HSPB8, HSPG2, HTR7, ICAM5, IDUA, IGF2,
IGF2R, IGFBP7, IKBIP, ITFG1, ITGA5, ITGA8, ITGB3, KCNC4, KCNK6, KCNN2, KRT17, KRT19, KRTAP1-5, KRTAP2-3, KRTAP2-4, LAMB2, LAMC1, LAMC2, LMO7DN, LOX, LRP1, LRP10, LRRC15, LRRN3, LTBP1,
LTBP2, LYNX1, MAMDC2, MAN1B1, MAN2B2, MAP1A, MCFD2, MDM2, MFGE8, MFSD1, MICA, MIGA1, MMP3, MOK, MT-ND2, MYADM, NABP1, NCSTN, NEGR1, NID2, NIPAL3, NOMO1, NOMO2, NOMO3, NOTCH3,
NPAS1, NPDC1, NPR3, NRG1, OXTR, P3H2, P4HA2, PAPPA, PAPSS2, PAQR7, PCDH7, PCDHGA12, PCDHGA2, PCDHGA4, PCDHGB5, PCSK7, PDCD1LG2, PHLDB3, PIGS, PITPNM3, PLA2G15, PLBD2, PLCB4, PLCH2, PLEKHN1,
PLK3, PLXNA3, PLXNB2, PLXNB3, POFUT2, PRAG1, PSG4, PSG5, PSTPIP2, RDH10, RNF128, RP1-34B20.21, RP11-295K3.1, RRAD, RRM2B, RUSC2, SCUBE3, SELPLG, SEMA6A, SERINC1, SERINC2, SERINC3, SERPINE1, SERPINE2, SESN1,
SEZ6L2, SGIP1, SHANK1, SIL1, SLC12A4, SLC16A2, SLC17A5, SLC20A1, SLC2A1, SLC4A11, SLC7A6, SLC9A7, SMPD1, SPARC, SPATA18, SRPRB, SSC5D, SUGCT, SULF1, SULF2, SYNPO2L, TBC1D2, TCTA, TENT5A, TFPI2,
TGM2, THBS1, THSD1, TIGAR, TIMP1, TMBIM1, TMEM106A, TMEM131, TMEM132B, TMEM255B, TMPRSS9, TNFAIP1, TNFRSF10C, TNFRSF10D, TOB1, TOM1L2, TP53INP2, TRPM4, TRPV2, TSPAN10, TXNDC15, WNT16, XYLT1, XYLT2, ZMAT3

Down-regulated or lower (250):
GLI3, KIF22, LSM6, SYNE2, DDI2, GAR1, BIRC5, MAT2B, HMOX1, AC011043.1, SNRPE, TRIB3, SNRPF, FAM161A, CCNB2, RP11-673C5.1, CKS1B, MARCKSL1, TROAP, LMNB1, KIFC1, BCL2, GPC2, CDC25B, APOBEC3B,
TMPO, ATP23, RPA3, BUB1B, TCF12, EXOSC8, APOLD1, C2CD5, PSIP1, ZNF300, NUSAP1, RTKN2, CARHSP1, MBNL3, TEAD2, MCM6, NASP, PTTG1, KLHL23, FBL, SNCAIP, TCEA1, EZH2, ARRB2, ZNF395,
SRSF3, KIF11, HNRNPU, CENPH, SMC3, PSMB9, ZBTB12, HMGN2, H2AZ2, CBX2, NEURL1B, POLA1, TMTC4, SLFN11, FUS, NCAPG, LMO4, NIBAN1, OAS3, PEG10, MCM3, GLI1, FKBP5, RAD21, PTBP2,
MCUB, RANBP1, MARCKS, LRRC20, H1-10, SMC4, RUNX1T1, ARHGAP11B, HELLS, C1QL1, NDC80, APEX1, RBMX, IQGAP3, MYH10, H3-3A, HNRNPA3, DUT, DLG3, VAT1L, AMOT, H1-0, ARPIN, SCD, ARHGAP11A,
ANP32E, H2AC20, PHC1, MCM5, RNF157, PHGDH, KNTC1, MKI67, KNL1, C1orf21, PALM3, TMSB15A, GABRA4, STMN1, IDH2, NUDCD2, NUDT1, KIF15, GLUL, SIX1, S100A4, MAB21L2, CENPE, MCM7, CDK4,
SPC24, ACAT2, CCDC152, DLGAP5, ZBED3, CDKN1B, NHSL1, SAP30, C5, EIF1B, ANP32B, SPA17, HNRNPA0, SOX11, HMGB1, CKS2, CEP57, TPX2, MACROH2A2, HMGCS1, FBLN1, MME, COQ2, CDC25C, TRA2B,
PELI2, PTMA, CFDP1, SNRPG, HMGN3, PAFAH1B3, DHFR, NCAPG2, MDFIC, MIS18A, CEBPG, SLC43A3, H2AZ1, FMR1, GPSM2, MNS1, TIPE1, THAP10, HNRNPA1, DBI, PCLAF, BTN3A2, FOXM1, NCAPD2, LBR,
TRIM59, CCNI, CENPF, PTX3, HNRNPC, RP11-651P23.4, PAGR1, SAPCD1, ZNF184, WEE1, CTD-2116N17.1, DEK, SIN3A, MXD3, RGS17, PARP1, PSRC1, HNRNPD, SEPHS1, HNRNPH3, JADE1, HMGB2, RCC1, PHF14, TRPC3,
KIF20A, DPYSL3, CNTRL, CENPW, CSRP2, GINS4, TMEM119, ASPM, NSD2, SHMT2, B3GNT5, H3-3B, EFNB3, SLIT2, DPYSL2, NDE1, CIT, CDKN2C, ZNF22, TMSB4X, HNRNPM, NUCKS1, PHF19, MIS18BP1, MDK,
HNRNPA2B1, INSIG1, GAS2L3, SCARA3, ITPRIPL1, TFAP4, MEX3A, ANP32A, RNASEH2B, SET, HMGB3, HAUS4, EIF4EBP1, MCM2, TK1, SHMT1, ARL6IP1, GNG2, TOX, ARHGAP19, DCLK2, TOP2A, WNT7B, SSRP1, MMAB
